# Trihydroxyisoflavone

Organism: Homo sapiens
Source: Harmonizome dataset DeepCoverMOA Drug Mechanisms of Action
Set type: drug perturbation
Association: gene-small molecule associations by differential expression of gene following small molecule perturbation
Measurement: protein expression by mass spectrometry

High expression (100):
- DNAH1 (dynein axonemal heavy chain 1)
- OTUD3 (OTU deubiquitinase 3)
- CACUL1 (CDK2 associated cullin domain 1)
- IREB2 (iron responsive element binding protein 2)
- PKP2 (plakophilin 2)
- TIMM10 (translocase of inner mitochondrial membrane 10)
- SNTA1 (syntrophin alpha 1)
- ALKBH7 (alkB homolog 7, RNA demethylase)
- TPM1 (tropomyosin 1)
- GUK1 (guanylate kinase 1)
- IRF2 (interferon regulatory factor 2)
- MYT1 (myelin transcription factor 1)
- KMT2E (lysine methyltransferase 2E (inactive))
- ATG4A (autophagy related 4A cysteine peptidase)
- CNPY3 (canopy FGF signaling regulator 3)
- POLR2K (RNA polymerase II, I and III subunit K)
- COL18A1 (collagen type XVIII alpha 1 chain)
- NDST1 (N-deacetylase and N-sulfotransferase 1)
- TMC7 (transmembrane channel like 7)
- RGP1 (RGP1 partner of RAB6A GEF complex)
- NMRAL1 (NmrA like redox sensor 1)
- KRT222 (keratin 222)
- GABPB2 (GA binding protein transcription factor subunit beta 2)
- TFPI (tissue factor pathway inhibitor)
- ADAM19 (ADAM metallopeptidase domain 19)
- PARD6G (par-6 family cell polarity regulator gamma)
- CADPS2 (calcium dependent secretion activator 2)
- PAFAH1B2 (platelet activating factor acetylhydrolase 1b catalytic subunit 2)
- ZNF654 (zinc finger protein 654)
- MLH3 (mutL homolog 3)
- RBM23 (RNA binding motif protein 23)
- PLK2 (polo like kinase 2)
- USP45 (ubiquitin specific peptidase 45)
- GREB1 (growth regulating estrogen receptor binding 1)
- MRPL52 (mitochondrial ribosomal protein L52)
- ABHD18 (abhydrolase domain containing 18)
- ZNF428 (zinc finger protein 428)
- CDCA4 (cell division cycle associated 4)
- IL17RB (interleukin 17 receptor B)
- TMEM134 (transmembrane protein 134)
- EWSR1 (EWS RNA binding protein 1)
- ELK1 (ETS transcription factor ELK1)
- LRRC45 (leucine rich repeat containing 45)
- COX18 (cytochrome c oxidase assembly factor COX18)
- HSPA12B (heat shock protein family A (Hsp70) member 12B)
- RNASEH2A (ribonuclease H2 subunit A)
- HAUS4 (HAUS augmin like complex subunit 4)
- RASSF7 (Ras association domain family member 7)
- C19orf25 (chromosome 19 open reading frame 25)
- OTULINL (OTU deubiquitinase with linear linkage specificity like)
- FAT3 (FAT atypical cadherin 3)
- NEIL3 (nei like DNA glycosylase 3)
- TMEM109 (transmembrane protein 109)
- SULT1A1 (sulfotransferase family 1A member 1)
- COL12A1 (collagen type XII alpha 1 chain)
- PGS1 (phosphatidylglycerophosphate synthase 1)
- FRY (FRY microtubule binding protein)
- SOX12 (SRY-box transcription factor 12)
- MRPL34 (mitochondrial ribosomal protein L34)
- ZNF729 (zinc finger protein 729)
- SYN2 (synapsin II)
- SENP8 (SUMO peptidase family member, NEDD8 specific)
- GAMT (guanidinoacetate N-methyltransferase)
- TUBGCP6 (tubulin gamma complex component 6)
- TMEM67 (transmembrane protein 67)
- MAP3K20 (mitogen-activated protein kinase kinase kinase 20)
- BORCS6 (BLOC-1 related complex subunit 6)
- R3HDM1 (R3H domain containing 1)
- F8A1 (coagulation factor VIII associated 1)
- CDC25A (cell division cycle 25A)
- TSR2 (TSR2 ribosome maturation factor)
- COX5B (cytochrome c oxidase subunit 5B)
- IMMT (inner membrane mitochondrial protein)
- ACP6 (acid phosphatase 6, lysophosphatidic)
- RETREG3 (reticulophagy regulator family member 3)
- F8 (coagulation factor VIII)
- SGTA (small glutamine rich tetratricopeptide repeat co-chaperone alpha)
- NCS1 (neuronal calcium sensor 1)
- SPIRE1 (spire type actin nucleation factor 1)
- CCM2 (CCM2 scaffold protein)
- S100PBP (S100P binding protein)
- PEX5 (peroxisomal biogenesis factor 5)
- NCOR1 (nuclear receptor corepressor 1)
- TMEM259 (transmembrane protein 259)
- CDC42SE2 (CDC42 small effector 2)
- CEP57 (centrosomal protein 57)
- GEN1 (GEN1 structure-specific endonuclease)
- MB21D2 (Mab-21 domain containing 2)
- HYLS1 (HYLS1 centriolar and ciliogenesis associated)
- NFIC (nuclear factor I C)
- ICOSLG (inducible T cell costimulator ligand)
- CPA4 (carboxypeptidase A4)
- RELT (RELT TNF receptor)
- PLCL2 (phospholipase C like 2)
- PPARD (peroxisome proliferator activated receptor delta)
- ABTB3 (ankyrin repeat and BTB domain containing 3)
- EPHA1 (EPH receptor A1)
- BACE2 (beta-secretase 2)
- HEXD (hexosaminidase D)
- AGAP1 (ArfGAP with GTPase domain, ankyrin repeat and PH domain 1)

Low expression (100):
AZGP1, ELL2, TTLL4, SERGEF, ZBTB17, NR1D2, MRC2, CLASP2, RASSF8, NTHL1, ANKRD22, SGSM1, SMARCD3, CRLF1, FAM177A1, AGRN, KLHDC3, RNF19B, DNAJC25, SLC35B3, ARHGEF35, STYK1, FADS1, FURIN, UBL7,
HYCC2, ACVR1B, VEZT, PRXL2A, PPP1R11, CIC, TBC1D14, MUTYH, NR4A1, TCF7L2, ZFTRAF1, COA6, CEP295, ARSB, CIAO3, DDX11, IFIT3, GLRX, FUNDC1, CST3, MMACHC, GAB1, TIMM8B, BTBD9, S100A14,
OPHN1, ZNF581, RNASE4, BAHCC1, NAV2, FBXL2, PTOV1, TPST2, PLAUR, PCBD1, TRIM38, ZNF827, SDE2, FTH1, IRAK2, SHFL, TGFBR1, HSP90AA4P, ZNF446, STYX, TSTD2, PARP8, NHEJ1, CMC2, SNX19,
VIM, SLC2A3, TRAF3IP2, WDFY3, DTD2, FOXJ2, FLYWCH1, EVI5L, ZNF888, TAF11, SLC43A2, RAB24, FAM117B, NKTR, TANGO2, ADAT3, LTBP1, MVB12B, TPK1, SEMA3C, CDKN1B, ELOVL6, ATG14, HLA-E, C6orf47

Link: https://pubchem.ncbi.nlm.nih.gov/compound/54736541
